Organism: Homo sapiens
Source: Enrichr library LINCS L1000 Chem Pert
Set type: genes differentially expressed after treatment with a drug or compound
Resource: https://clue.io/

Up-regulated or higher (77):
ACLY, ADA2, ADH1B, ALCAM, ALDH2, ALDH5A1, ALOX5, APOD, BHLHE40, C3, CD52, CEACAM6, CERS6, CETN3, COCH, COL11A1, COL1A2, COLEC12, COMP, CREB1, CYB5B, CYFIP2, DAPK1, EFHD1, EIF5A,
ESD, FADS1, FZD6, G0S2, GAB2, H1-10, HLA-DQA1, IFITM1, IFITM2, IFITM3, IGFBP2, ISG15, KRT18, LAMP3, LGR5, MAGEA12, MAGEA3, MAGEA6, MARCHF6, MDFIC, MEF2A, MOK, MYO5C, NME4, NMU,
NPTX2, NTS, PAPSS1, PECAM1, PLCB4, PPT1, PRAME, PSIP1, PSPH, RAB13, RABGAP1L, RGS10, SDC2, SLC26A2, SLC39A4, SNX10, SOX11, STN1, TARBP1, TFPI, TMEM158, TMSB15A, TNNC1, TPD52, TPGS2,
TSPAN7, WIF1

Down-regulated or lower (153):
FHL2 SUV39H1 NRBF2 NEFH GATA3 CGRRF1 AHNAK2 PTHLH SNAI2 ETS1 JMJD6 KCNJ16 KRT14 STK17A CHD1 CDKN2AIP CDKN1B XBP1 TIPARP PTN NEFM NEAT1 DSG3 CCL5 UPP1
JUNB GADD45B NKX3-1 KRT15 GBP1 JUN DCLK1 CHIC2 CCNF RHOB ADO ADRB2 TSC22D3 KRT5 TGFBR3 FOSL1 STC2 DST SFN MAP7 BAZ1A CKS2 SPOCK1 PLK2 RBM15
HSPA6 HSPA5 NTRK2 EIF5 RELB KLF4 TGIF1 IER5 HSPA8 SYNJ2 ZFP36 PFKP GADD45A CDK17 SCGB1D2 LYPD3 ARID4B VCL ZFP36L1 TP63 HSPH1 DYRK2 RIN2 CANT1 RNF19B
IL32 CXCL13 MCL1 SERPINB5 RAE1 DYRK3 MYC KRT6B MTF2 ZFP36L2 DUSP4 FZD7 SMAD3 ICAM1 CEBPD LTF PPIF HOXA5 GAS1 CDCA4 GZMH CDC42EP4 MAFF PTX3 HERPUD1
GZMA MED21 NKG7 PTGER4 CST7 TSC22D2 TACSTD2 FOXO1 RAP2B CDC25A SGK1 IRF1 HSP90AA1 KLHL9 RGS2 SYNCRIP RRS1 CHST2 NFIL3 FEM1B WEE1 TXLNA DNAJB1 CCNA2 DDIT4
PFKFB3 DUSP5 MAPK6 ADM SCGB2A2 S100A2 AURKA HAS2 NET1 KRAS GTF2B JCHAIN MAT2A SDC4 PDZK1IP1 EHD1 SPRY2 MARCKS HMOX1 PDGFA SERPINB3 NUP98 C3orf52 GSPT2 ELL2
EFHD2 TARP NRIP1

Gene list: LJP006 HME1 3H-AZD-5438-3.33
